CPC014 NPC 24H-s1122-10.0
Homo sapiens, Enrichr library LINCS L1000 Chem Pert

Set type: genes differentially expressed after treatment with a drug or compound
Resource: https://clue.io/

Up-regulated or higher (44):
- ACTL7A (actin like 7A)
- ALDOA (aldolase, fructose-bisphosphate A)
- AMZ2 (archaelysin family metallopeptidase 2)
- ARL6IP1 (ARL6 interacting reticulophagy regulator 1)
- BRD3OS (BRD3 opposite strand)
- CENPS (centromere protein S)
- CHIC2 (cysteine rich hydrophobic domain 2)
- CLEC1B (C-type lectin domain family 1 member B)
- CTRB2 (chymotrypsinogen B2)
- DDX31 (DEAD-box helicase 31)
- DECR2 (2,4-dienoyl-CoA reductase 2)
- EDA2R (ectodysplasin A2 receptor)
- ERC2-IT1 (ERC2 intronic transcript 1)
- FAM120A (family with sequence similarity 120 member A)
- G3BP1 (G3BP stress granule assembly factor 1)
- GPALPP1 (GPALPP motifs containing 1)
- HMOX1 (heme oxygenase 1)
- HUS1 (HUS1 checkpoint clamp component)
- ICA1 (islet cell autoantigen 1)
- ICOS (inducible T cell costimulator)
- MCM3 (minichromosome maintenance complex component 3)
- MYDGF (myeloid derived growth factor)
- NEU2 (neuraminidase 2)
- NPAS2 (neuronal PAS domain protein 2)
- NR0B1 (nuclear receptor subfamily 0 group B member 1)
- NR0B2 (nuclear receptor subfamily 0 group B member 2)
- NR4A3 (nuclear receptor subfamily 4 group A member 3)
- NUDT21 (nudix hydrolase 21)
- PCBD1 (pterin-4 alpha-carbinolamine dehydratase 1)
- PKLR (pyruvate kinase L/R)
- PLSCR2 (phospholipid scramblase 2)
- PLXNA1 (plexin A1)
- PPP1R10 (protein phosphatase 1 regulatory subunit 10)
- PPP1R16B (protein phosphatase 1 regulatory subunit 16B)
- PTPRC (protein tyrosine phosphatase receptor type C)
- RFPL2 (ret finger protein like 2)
- RFX1 (regulatory factor X1)
- RGS5 (regulator of G protein signaling 5)
- RPL18 (ribosomal protein L18)
- SLC29A1 (solute carrier family 29 member 1 (Augustine blood group))
- SLC30A10 (solute carrier family 30 member 10)
- SMYD3 (SET and MYND domain containing 3)
- SSTR3 (somatostatin receptor 3)
- TCP10L3 (t-complex 10 like 3 (pseudogene))

Down-regulated or lower (48):
- AASS (aminoadipate-semialdehyde synthase)
- ABCC6 (ATP binding cassette subfamily C member 6)
- ABCE1 (ATP binding cassette subfamily E member 1)
- ADA (adenosine deaminase)
- ANKRD49 (ankyrin repeat domain 49)
- ARHGAP25 (Rho GTPase activating protein 25)
- BAZ1B (bromodomain adjacent to zinc finger domain 1B)
- BCL7A (BAF chromatin remodeling complex subunit BCL7A)
- BFSP2 (beaded filament structural protein 2)
- C11orf71 (chromosome 11 open reading frame 71)
- C2orf68 (chromosome 2 open reading frame 68)
- CA4 (carbonic anhydrase 4)
- CEP290 (centrosomal protein 290)
- CHCHD7 (coiled-coil-helix-coiled-coil-helix domain containing 7)
- CLCN4 (Cl-/H+ antiporter 4)
- COCH (cochlin)
- DHRS7 (dehydrogenase/reductase 7)
- DHRS9 (dehydrogenase/reductase 9)
- EFR3B (EFR3 homolog B)
- ESRP2 (epithelial splicing regulatory protein 2)
- FAS (Fas cell surface death receptor)
- FAT1 (FAT atypical cadherin 1)
- GABRA4 (gamma-aminobutyric acid type A receptor subunit alpha4)
- GM2A (ganglioside GM2 activator)
- GNB5 (G protein subunit beta 5)
- GREM2 (gremlin 2, DAN family BMP antagonist)
- HDAC6 (histone deacetylase 6)
- IFNA2 (interferon alpha 2)
- IKBKB (inhibitor of nuclear factor kappa B kinase subunit beta)
- MAPK13 (mitogen-activated protein kinase 13)
- PIK3CA (phosphatidylinositol-4,5-bisphosphate 3-kinase catalytic subunit alpha)
- PRCP (prolylcarboxypeptidase)
- QTMAN (queuosine-tRNA mannosyltransferase)
- REX1BD (required for excision 1-B domain containing)
- ZNF395 (zinc finger protein 395)
- ZNF783 (zinc finger protein 783)
- ZNF79 (zinc finger protein 79)
- ZNF862 (zinc finger protein 862)
- ZNHIT2 (zinc finger HIT-type containing 2)
- ZNHIT6 (zinc finger HIT-type containing 6)
- ZSCAN18 (zinc finger and SCAN domain containing 18)
- ZSCAN2 (zinc finger and SCAN domain containing 2)
- ZSCAN5A (zinc finger and SCAN domain containing 5A)
- ZSWIM1 (zinc finger SWIM-type containing 1)
- ZWILCH (zwilch kinetochore protein)
- ZWINT (ZW10 interacting kinetochore protein)
- ZXDB (zinc finger X-linked duplicated B)
- ZXDC (ZXD family zinc finger C)
